# TMEM222

Organism: Homo sapiens
Source: CM4AI KOLF21J CRISPRi Gene Perturbation Atlas, Harmonizome

Up-regulated genes (236):
AADACL4, ABHD15, ACADS, ADAMDEC1, ADAMTSL5, ADAP1, ADGRD2, AHSG, AKAP19, AKNAD1, ALKAL1, APBB1IP, ARSH, ATOH1, ATOH8, ATP5F1C, B3GNT8, BAG4, BLNK, BMI1, BRAT1, BRWD1, BTBD16, C11orf87, C1orf53,
C22orf31, C22orf42, C2CD4A, C6orf118, C8orf74, CAB39L, CACNG1, CALML6, CAPRIN1, CASP5, CBY2, CCDC178, CCDC87, CCL15, CCL25, CD1D, CD27, CDSN, CDX2, CEBPZOS, CELF2, CHST5, CLCN6, CLEC20A, CLEC2L,
COMTD1, CPA2, CSNK2A2IP, CX3CL1, DAO, DEFB108B, DES, DLG5, DMAP1, DMRT1, DNAAF6, DPY19L3, EGR2, EGR3, EGR4, ENHO, EPB42, ERICH6B, ERMN, FABP12, FAM186A, FAM25G, FGD1, FGF21, FKBP1A,
FOXD2, FRMPD1, FYB1, GCA, GCSAML, GDPD4, GH1, GLMP, GLOD5, GNB4, GOLGA8H, GOSR2, GPR68, GPR83, GPX6, GRPEL2, GSC, GSC2, GSTT2, GSTT4, H2BC7, HAS1, HDDC2, HHLA2, HTR3B,
ICAM2, IDH1, IFI30, IFITM10, IFNL2, IGFL2, IGIP, IL22RA1, IL37, IL4I1, IRX1, ITGA8, ITK, IZUMO3, JAML, KCNN4, KLHL1, KLK3, KLK6, LBX2, LDHC, LOC124909439, LRRC43, LRRC72, LRRIQ4,
LRRN4CL, LTB4R2, LY6H, MAGEA12, MAMDC4, MB21D2, MEA1, MED30, MGST3, MMP12, MMP23B, MOGAT3, MPP4, MYADML2, MYF5, NANOS2, NAPSA, NBPF12, NCR3, NDE1, NDRG1, NDUFA6, NFE2, NKX2-4, NKX6-1,
NMBR, NOS1, NPFF, NR0B1, NSMCE4A, NTN5, NUDT15, OPTC, OR52N2, P2RX1, PASD1, PCDH8, PCDHB8, PCNT, PDE1B, PDILT, PGAM4, PHF6, PLEKHH2, PLPP3, PMCH, PPP2R1A, PRKAR2A, PRRT1B, PSMA8,
PTGS1, REELD1, RHAG, RHOXF2, RNF186, RPS19BP1, RPS23, RPS24, S100A1, S100A2, SAMSN1, SC5D, SCRT2, SENP6, SERPINB8, SH3TC2, SKOR2, SLC18A2, SLC30A4, SLC35G5, SLC44A3, SLX1A, SMARCC2, SNAI2, SP9,
SPAG6, SPDEF, SPEGNB, SQOR, STK11, STK39, SULT1A4, SUPT20HL1, SYNPO2, TAMM41, TBPL2, TDRD10, TDRD9, TEX19, TLR6, TMEM123, TMEM238L, TMUB2, TMX1, TPRX1, TPT1, TRADD, TREML1, TSTD1, TUBA1B,
UCN, ULBP1, UQCRC1, VDAC3, VTCN1, VTN, WDR97, ZFR, ZNF426, ZNF467, ZNF831
